# TIE1_knockdown_107_GSE27869

Organism: Homo sapiens
Source: Harmonizome dataset GEO Signatures of Differentially Expressed Genes for Kinase Perturbations
Set type: kinase perturbation
Association: gene-kinase associations by differential expression of gene following perturbation of kinase
Measurement: gene expression by microarray

Increased expression (300):
TGOLN2 NDUFA12 ZNF641 ARPIN BLOC1S2 EIF3D AGPAT3 SCAND2P EFNA2 ULBP2 FAM187A H2AZ1 POU2F3 WDR77 FAM204A CASS4 PCBP1 RAC1 RPS16 PELO GGCX APOC4 DNAJC3 OPA3 SULT4A1
GADD45A UBE2K INTS6 CDH13 DENND3 EMC8 NRSN2 LPIN1 DYNLL1 PPP2R2D IFRD1 AMOTL2 SLC30A7 C9orf78 RAB8A ANXA2 TNFRSF4 CREB3L2 ZNF555 MSL1 S1PR3 KLHL26 DHX38 ST6GALNAC3 SPRR2C
PUF60 PSMB1 EIF2B3 SENP3 POLG PNLIPRP2 DDX1 CD276 CHD8 MYO10 TERF2IP SLC61A1 IFI27 ZNF80 RPL10A TIMCC CSF2RA DUSP15 UBTF GOLGA3 MPZL1 PDPR BTBD6 RPL41 KRTCAP2
ZBTB16 GNA12 EIF3B KRTAP5-9 MAEA EPHA1 PITX3 ZNG1E RITA1 RAPGEF3 NOD1 RPL38 TMEM25 MED7 NDUFS5 HAUS7 DCAF8 FRMD5 METTL13 FRMD4A SUGT1 MTHFR RBM14 XRCC6 SYNCRIP
ERCC3 FGF20 PRSS27 CRLS1 PPFIA1 FOXC2 CSNK1E INF2 RBM15B HAS3 CLPTM1L INTS12 SPHK2 ACTR3 PRKCA LSMEM1 PIP4K2B RNASE4 PTRH2 IKBKE PPM1G DAG1 GNG7 RFK POGK
KIT SNRPA1 USP36 PALS1 DFFB RFX5 DPP3 TIPRL SLC5A11 FEV NLRP2 STK38 PRPF38B DBI ELK4 VIPAS39 ABCB6 PIEZO2 ERG28 COPS4 WIPI1 PRORP MFF ABCA3 SRD5A3
DRAM1 F8A1 L2HGDH SF3B1 ART4 PRSS54 NOL8 MROH9 MARK3 PAX8-AS1 TNIP2 SPATC1L FAM174C DNAAF2 ZFHX3 ATAD2B TRMT1L RER1 SEPTIN2 NFASC PYCR1 RBM48 ZNF3 ABHD17C BIN1
NSD3 TMEM185B ERH HECTD4 UBE2Q1 PTP4A2 RAB32 ELP3 NRIP2 PCYOX1 PAGR1 IFI44 GDE1 STYK1 ZBTB14 H3-3B SOD1 LNX1 ZMPSTE24 PRR14 RABEPK SERHL2 UCHL3 ZNF548 CTTNBP2NL
CDC27 BMP6 AP3S1 EPB41 LY6G5C CYP27B1 FAABTP SLC17A9 PTK7 UNC13B MIR124-1HG ARPC2 NUDT3 FDX1 UBAC1 WWP2 TTC6 DYNC1H1 RHOH ZNF552 RPP40 LPAR2 USF2 ZNF787 PDK3
PTCD3 CCDC92 ZDHHC18 SRM GLOD4 TMA7 SCCPDH RHBDL2 KDM5A ALG13 EIF4H DNAJC16 GPBAR1 FXR2 SPSB1 PRKAR1A GJD2 ZNF230 LETM1 SHPK PSMC1 GABRQ CPPED1 STUB1 PLA2G12A
TMEM59 TMA16 FGF5 CLCN4 CHRNE NCLN CTNNBL1 FOSL2 GALNT11 TPT1 LYPLA2 SSR1 ZNF490 PDCD10 C14orf119 RAB11FIP1 MRPS7 TMOD4 SNX4 MBD2 MGAT5 PPP3CC BYSL SYP SRRT
MICU2 PPP1CA ZMAT2 CYB5R3 SNX16 MYC GOLGB1 LYPLAL1 SLTM TTPAL PHAX SMARCAD1 FBXO10 TM7SF3 ILRUN ZNF286A OSR1 FAM20B DEDD SCAF8 SPCS2 SCRN3 TARBP1 CYRIB MRPL57

Decreased expression (300):
TIE1, UVRAG, RPS13, UQCR10, PSMB2, RBBP9, BTBD10, CHMP1B, TMED10, MTFR1L, EIPR1, NLGN1, DENND4B, DIABLO, FBXO22, EIF4G1, LIG3, LAMB2, GNB4, ATP8B2, FEN1, RPS9, RABL3, HADH, CMTM7,
ATG16L1, EXOC1, PLPP1, PLEKHG4, PARVG, VRK3, ALDH1B1, ALDH9A1, DYM, CACUL1, KCNAB3, CBL, RAB14, GORASP1, FGD3, HUWE1, GTF3A, MRFAP1, ABI2, ACTR5, C19orf12, MASP2, C6orf47, UMAD1, CREM,
FLOT1, SUPT4H1, TBC1D13, MSN, SENP5, ZBTB34, C7orf25, APOE, ATOSB, XPO5, MEIS1, DDX27, OLFM1, AAK1, FERRY3, PRRG1, PON2, PRKRA, SNRPB2, R3HDM4, MRPL52, UBE2D1, GID4, HLCS, FCN3,
AAGAB, PF4V1, TIA1, HDGFL3, CDR2L, TNFAIP1, DNAJC5, AAR2, NEMP2, AKR1B1, SCAPER, DESI1, TAGAP, SGTA, TSC2, BKGD, USP4, FAM107A, CEP164, ACTG2, COMMD5, RBM23, NDUFAB1, DHX57, ULK3,
BOK, UBAP2L, PDE9A, KLF13, CORO1C, SLC25A38, CDADC1, MRPL33, ACVR1B, NUP153, SERF1A, UBE2C, FNBP1L, ZBTB47, TRIM47, DHCR24, ATG13, NEK6, NAGA, THAP10, PIK3R2, LOXL4, PSMD11, ME3, TMEM14B,
PSMA4, RAX2, CXXC5, RASGRP3, CDK6, EPDR1, ZBTB20, CARMIL1, HEBP1, SERPINE1, ELP4, METRN, MICAL3, SRPK1, STX8, CRIPTO, HIPK2, CAMTA1, TMEM254, FGD6, FXR1, BSDC1, LIFR, RFC1, ZC3H15,
PRNP, ASF1A, DDX31, SNRPD2, HOXB4, RSL24D1, CMTM3, TOR1AIP2, VPS37B, CCND2, TNRC6C, RPS3, RUFY1, XRCC5, SRGAP2, PABPC4, ZNF691, BFAR, MYNN, CGN, YEATS4, TMED4, PKNOX2, HACD1, AP1S2,
RAN, SMCHD1, TMEM138, SESN2, PEPD, GLYR1, BLCAP, MPHOSPH9, GRIN2D, CDC42EP4, CCDC134, SSR3, LYL1, MARVELD1, MAP3K7, CRKL, MAGT1, GPCPD1, POLR1H, GOPC, TMEM242, CEP89, KLF3, SMARCC2, AGAP3,
EOGT, SLC22A2, MRPS25, ZNF629, RPUSD4, MBOAT7, KIF3B, PRAM1, TASL, YARS1, OIP5-AS1, SNX5, LINC01963, TNFSF4, MAP3K3, PRG2, GPSM3, CCNB1, GGA3, AKIRIN2, TM9SF4, PIP, BOLA1, URM1, SLC35B3,
TNPO1, YTHDF3, NANS, LZTR1, PUS7, EI24, FMN2, RGS3, SLC17A6, TSKU, TRIM39, CCNYL1, MINDY2, BAK1, TAPT1, CHD4, TRAPPC13, WASF2, HMOX2, PRPS1, PIK3CG, TMED5, AK4, LUC7L2, EZH1,
HSBP1, DELE1, PHB2, APBB2, IMPA1, SPCS3, PBX1, NDUFC1, TEX2, SNX24, MTCH1, PHF20, NT5C3B, ALDH3A2, TTLL7, NEUROG1, ZNF664, SH3GLB1, MIOS, IGF2R, DDX41, CCNB2, EPB41L4A, PTCD2, ZBTB25,
MRPS10, UFSP2, ZNF418, CTSC, NUP160, WEE1, KRT31, PLGRKT, RMND1, COL8A2, NSUN7, B4GALT3, KLHL22, NFIB, CEP85, GMEB2, TUBA1C, PER1, SH2B3, METTL18, PGAP6, SLC25A13, DHRS4-AS1, TMEM131L, PCCB

Study: GSE27869
Link: http://www.ncbi.nlm.nih.gov/geo/query/acc.cgi?acc=GSE27869
